Organism: Homo sapiens
Source: Harmonizome dataset Tahoe Therapeutics Tahoe 100M Perturbation Atlas
Set type: drug perturbation
Association: gene-drug perturbation associations by differential expression of gene following drug perturbation
Measurement: gene expression by RNA-seq

Increased expression (100):
- TRIO (trio Rho guanine nucleotide exchange factor)
- KCNMA1 (potassium calcium-activated channel subfamily M alpha 1)
- GBE1 (1,4-alpha-glucan branching enzyme 1)
- LDHA (lactate dehydrogenase A)
- IER3 (immediate early response 3)
- ASPH (aspartate beta-hydroxylase)
- TPT1 (tumor protein, translationally-controlled 1)
- SQSTM1 (sequestosome 1)
- PRELID2 (PRELI domain containing 2)
- HDAC9 (histone deacetylase 9)
- VEGFA (vascular endothelial growth factor A)
- IMMP2L (inner mitochondrial membrane peptidase subunit 2)
- AGAP1 (ArfGAP with GTPase domain, ankyrin repeat and PH domain 1)
- HSP90B1 (heat shock protein 90 beta family member 1)
- INTS6 (integrator complex subunit 6)
- MYOF (myoferlin)
- HSPA5 (heat shock protein family A (Hsp70) member 5)
- CDH13 (cadherin 13)
- SEPTIN9 (septin 9)
- HMGA2 (high mobility group AT-hook 2)
- RAD51B (RAD51 paralog B)
- FNIP1 (folliculin interacting protein 1)
- ATXN1 (ataxin 1)
- SDK1 (sidekick cell adhesion molecule 1)
- NAP1L1 (nucleosome assembly protein 1 like 1)
- MAGI2 (membrane associated guanylate kinase, WW and PDZ domain containing 2)
- MACF1 (microtubule actin crosslinking factor 1)
- ABL2 (ABL proto-oncogene 2, non-receptor tyrosine kinase)
- NDRG1 (N-myc downstream regulated 1)
- DUSP10 (dual specificity phosphatase 10)
- RBMS3 (RNA binding motif single stranded interacting protein 3)
- EFNA5 (ephrin A5)
- NAV2 (neuron navigator 2)
- APLP2 (amyloid beta precursor like protein 2)
- ZHX2 (zinc fingers and homeoboxes 2)
- GRIN2A (glutamate ionotropic receptor NMDA type subunit 2A)
- PDE10A (phosphodiesterase 10A)
- CADM1 (cell adhesion molecule 1)
- IQCJ-SCHIP1 (IQCJ-SCHIP1 readthrough)
- STC1 (stanniocalcin 1)
- AKAP12 (A-kinase anchoring protein 12)
- ABCA1 (ATP binding cassette subfamily A member 1)
- BACE2 (beta-secretase 2)
- SFRP1 (secreted frizzled related protein 1)
- IGFN1 (immunoglobulin like and fibronectin type III domain containing 1)
- HSP90AA1 (heat shock protein 90 alpha family class A member 1)
- ZMIZ1 (zinc finger MIZ-type containing 1)
- AFF3 (ALF transcription elongation factor 3)
- EGFR (epidermal growth factor receptor)
- PLOD2 (procollagen-lysine,2-oxoglutarate 5-dioxygenase 2)
- KAT6B (lysine acetyltransferase 6B)
- COL5A1 (collagen type V alpha 1 chain)
- SOX9 (SRY-box transcription factor 9)
- MARCKS (myristoylated alanine rich protein kinase C substrate)
- CUL4B (cullin 4B)
- TMEM132D (transmembrane protein 132D)
- BRD2 (bromodomain containing 2)
- PFKFB4 (6-phosphofructo-2-kinase/fructose-2,6-biphosphatase 4)
- TTC3 (tetratricopeptide repeat domain 3)
- GOLGB1 (golgin B1)
- WWOX (WW domain containing oxidoreductase)
- DTNA (dystrobrevin alpha)
- FMNL2 (formin like 2)
- EIF4G2 (eukaryotic translation initiation factor 4 gamma 2)
- IGF1R (insulin like growth factor 1 receptor)
- HIVEP2 (HIVEP zinc finger 2)
- KDM5B (lysine demethylase 5B)
- P4HB (prolyl 4-hydroxylase subunit beta)
- MYO10 (myosin X)
- LAMC1 (laminin subunit gamma 1)
- FBXO32 (F-box protein 32)
- TRAM2 (translocation associated membrane protein 2)
- PDE4D (phosphodiesterase 4D)
- HILPDA (hypoxia inducible lipid droplet associated)
- FNDC3B (fibronectin type III domain containing 3B)
- CHD9 (chromodomain helicase DNA binding protein 9)
- PCBP3 (poly(rC) binding protein 3)
- SFTPA2 (surfactant protein A2)
- CALR (calreticulin)
- ASAP1 (ArfGAP with SH3 domain, ankyrin repeat and PH domain 1)
- ZFP36L1 (ZFP36 like 1 zinc finger CCCH-type)
- PPP1R15A (protein phosphatase 1 regulatory subunit 15A)
- INHBA (inhibin subunit beta A)
- FRMPD4 (FERM and PDZ domain containing 4)
- PTPN14 (protein tyrosine phosphatase non-receptor type 14)
- PRKCA (protein kinase C alpha)
- BBX (BBX high mobility group box domain containing)
- COL6A2 (collagen type VI alpha 2 chain)
- IARS1 (isoleucyl-tRNA synthetase 1)
- BNC2 (basonuclin zinc finger protein 2)
- ZSWIM6 (zinc finger SWIM-type containing 6)
- RPS6KA2 (ribosomal protein S6 kinase A2)
- SIPA1L1 (signal induced proliferation associated 1 like 1)
- BTG1 (BTG anti-proliferation factor 1)
- PSD3 (pleckstrin and Sec7 domain containing 3)
- PRKCE (protein kinase C epsilon)
- FHIT (fragile histidine triad diadenosine triphosphatase)
- EXOC4 (exocyst complex component 4)
- RND3 (Rho family GTPase 3)
- KDM4C (lysine demethylase 4C)

Decreased expression (100):
- DCBLD2 (discoidin, CUB and LCCL domain containing 2)
- VIM (vimentin)
- NAMPT (nicotinamide phosphoribosyltransferase)
- GAPDH (glyceraldehyde-3-phosphate dehydrogenase)
- BICC1 (BicC family RNA binding protein 1)
- PHLDB2 (pleckstrin homology like domain family B member 2)
- TMSB10 (thymosin beta 10)
- HIF1A (hypoxia inducible factor 1 subunit alpha)
- VCL (vinculin)
- ITGB1 (integrin subunit beta 1)
- UGCG (UDP-glucose ceramide glucosyltransferase)
- ZFAND3 (zinc finger AN1-type containing 3)
- SPARC (secreted protein acidic and cysteine rich)
- ANXA2 (annexin A2)
- HLA-B (major histocompatibility complex, class I, B)
- MT2A (metallothionein 2A)
- IGFBP3 (insulin like growth factor binding protein 3)
- MYH9 (myosin heavy chain 9)
- RPL23 (ribosomal protein L23)
- FTH1 (ferritin heavy chain 1)
- ELL2 (elongation factor for RNA polymerase II 2)
- PTMA (prothymosin alpha)
- SOD2 (superoxide dismutase 2)
- THBS1 (thrombospondin 1)
- AHNAK (AHNAK nucleoprotein)
- UBC (ubiquitin C)
- EIF1 (eukaryotic translation initiation factor 1)
- RPS27A (ribosomal protein S27a)
- EDIL3 (EGF like and discoidin domains 3)
- FN1 (fibronectin 1)
- TOP2A (DNA topoisomerase II alpha)
- TNIP1 (TNFAIP3 interacting protein 1)
- RTN4 (reticulon 4)
- RPLP2 (ribosomal protein lateral stalk subunit P2)
- STAT1 (signal transducer and activator of transcription 1)
- RPL19 (ribosomal protein L19)
- LOC112694756 (uncharaterized LOC112694756)
- DCBLD1 (discoidin, CUB and LCCL domain containing 1)
- MKI67 (marker of proliferation Ki-67)
- RPL36A (ribosomal protein L36a)
- RPLP1 (ribosomal protein lateral stalk subunit P1)
- PALLD (palladin, cytoskeletal associated protein)
- NT5C2 (5'-nucleotidase, cytosolic II)
- SMAD3 (SMAD family member 3)
- RPS6 (ribosomal protein S6)
- RPL35A (ribosomal protein L35a)
- CDCP1 (CUB domain containing protein 1)
- RPL36 (ribosomal protein L36)
- USP9X (ubiquitin specific peptidase 9 X-linked)
- TPM4 (tropomyosin 4)
- NPM1 (nucleophosmin 1)
- KPNB1 (karyopherin subunit beta 1)
- IFIT3 (interferon induced protein with tetratricopeptide repeats 3)
- ZNFX1 (zinc finger NFX1-type containing 1)
- NR3C1 (nuclear receptor subfamily 3 group C member 1)
- RPL12 (ribosomal protein L12)
- CDK17 (cyclin dependent kinase 17)
- ATP13A3 (ATPase 13A3)
- PCBP2 (poly(rC) binding protein 2)
- RPS23 (ribosomal protein S23)
- TXNRD1 (thioredoxin reductase 1)
- RPS19 (ribosomal protein S19)
- RPS21 (ribosomal protein S21)
- OSMR (oncostatin M receptor)
- DENND5A (DENN domain containing 5A)
- POLR2A (RNA polymerase II subunit A)
- ATP2B1 (ATPase plasma membrane Ca2+ transporting 1)
- RPS13 (ribosomal protein S13)
- SERPINE1 (serpin family E member 1)
- KLF7 (KLF transcription factor 7)
- SLC38A1 (solute carrier family 38 member 1)
- IL1RAPL1 (interleukin 1 receptor accessory protein like 1)
- TMEM41B (transmembrane protein 41B)
- EEF2 (eukaryotic translation elongation factor 2)
- SBF2 (SET binding factor 2)
- SERINC1 (serine incorporator 1)
- TNNC1 (troponin C1, slow skeletal and cardiac type)
- MYL6 (myosin light chain 6)
- IFITM3 (interferon induced transmembrane protein 3)
- RPL26 (ribosomal protein L26)
- CKAP5 (cytoskeleton associated protein 5)
- ASTN2 (astrotactin 2)
- CD99 (CD99 molecule (Xg blood group))
- RPL8 (ribosomal protein L8)
- EGR1 (early growth response 1)
- FTL (ferritin light chain)
- IL6 (interleukin 6)
- MAP4 (microtubule associated protein 4)
- RPL15 (ribosomal protein L15)
- ARL6IP1 (ARL6 interacting reticulophagy regulator 1)
- RAI14 (retinoic acid induced 14)
- WTAP (WT1 associated protein)
- HLA-C (major histocompatibility complex, class I, C)
- AFDN (afadin, adherens junction formation factor)
- MX1 (MX dynamin like GTPase 1)
- IL1RAP (interleukin 1 receptor accessory protein)
- GBP2 (guanylate binding protein 2)
- IFI6 (interferon alpha inducible protein 6)
- CALD1 (caldesmon 1)
- PAFAH1B1 (platelet activating factor acetylhydrolase 1b regulatory subunit 1)

Set: Gemfibrozil_SNU-423
Gemfibrozil perturbation in SNU-423 cell line (Tahoe Therapeutics)
